CRCGN009_HEPG2_24H:M24
Homo sapiens, Harmonizome dataset Carcinogenome Chemical Perturbation Carcinogenicity Signatures

kepone 0.66 um perturbation at 24 h in HEPG2 (Carcinogenome)

Set type: small molecule perturbation
Association: gene-small molecule perturbation associations by differential expression of gene following small molecule perturbation
Measurement: gene expression by L1000 assay

Increased expression (22):
HERC6, PPARG, LCN2, CCL2, GPER1, P4HTM, NUDT9, ABCC5, CBR3, BACE2, INPP4B, STK10, RRS1, GSTZ1, MAP7, SNAP25, CYCS, AXIN1, TGFBR2, TIAM1, ARID4B, SOCS2

Decreased expression (24):
CDC20, CNDP2, ST6GALNAC2, SLC35F2, KDM3A, FASTKD5, NT5DC2, CDKN1B, OXA1L, ADI1, EGF, PPP2R3C, NRIP1, MRPS2, MAPK13, HACD3, EIF5, TLR4, TLCD3A, CD320, SNX11, MTA1, HSD11B1, CASP7
